Set: NR1H2 knockdown 96h HEPG2
Species: Homo sapiens
Database: Enrichr library L1000 Kinase and GPCR Perturbations
Set type: genes differentially expressed after knockdown, knockout, mutation or overexpression of the named gene
Resource: https://clue.io/

Up-regulated or higher (300):
ABCC10, ABCC9, ABCD4, ABHD8, ACAD10, ACOT8, ACSBG1, ACSL6, ADAM22, ADAM5, ADH5, ADRB3, AGBL2, AGO4, AGRP, AKAP4, AKAP6, AKT2, ALPI, ANKMY1, APBA1, APPBP2, ARHGAP26, ARHGAP5, ARMC9,
ASIP, ASMT, ATP2A1, ATP2B3, ATRX, BAZ2A, BCKDHB, BTBD8, C3orf36, C5AR2, CACNA1G, CCDC134, CCDC33, CCDC40, CCDC85B, CCT8L2, CDC123, CELA2B, CEP295, CEP57, CFAP43, CFAP44, CFAP46, CFAP74, CHAT,
CNOT4, CORT, CPEB3, CPLANE1, CSPP1, CT62, CYP2A13, DAGLA, DELEC1, DIS3, DKFZP547G183, DLG4, DLGAP1, DNAH2, DNAI1, DNAI2, DNAJC28, DRC3, DRP2, DUSP21, DYNC2I1, EEF1G, EFCAB6, EFHC2, EIF4G3,
ELP5, EMC1, EPS15L1, EVI5, EXOSC4, EYA3, FAABTP, FAM224A, FBXW10B, FCAR, FCGR1A, FGF21, FLJ11292, FLJ11710, FLJ13224, FLJ20712, FOXD2, FRMPD4, FSCN2, GEMIN7, GNB1L, GPR162, GPR3, GPR85, GRK4,
GRM1, GRM7, GSTCD, GTPBP1, HAUS7, HEXIM1, HHIPL2, HMGB3, IFNW1, IFT38, IFT54, IL23A, IL33R, IMPG1, IQCK, IZUMO4, KCNA2, KCNIP1, KDM5A, KIAA1654, KIF25-AS1, KLHL28, KRT12, KRT19P2, L3MBTL1,
LFNG, LINC02249, LOC100130331, LOC100287483, LOC100506571, LOC441204, LOC647070, LRCH1, LRP2BP, LTB4R2, MAGEB4, MAP2K7, MAPK4, MAU2, MC5R, MPIG6B, MTOR, MYF5, MYL10, MYL5, MYO7B, MYO9B, NADK, NDUFA2, NDUFAF5,
NDUFB7, NEUROG3, NIPBL, NLGN3, NOP14-AS1, NOX3, NPHP4, NR6A1, NUDT7, OR10C1, OR1E1, OR2F1, OR2F2, OR7C1, OR7E24, OTUD7B, P2RX2, PACRG, PAK5, PAPPA2, PARD6B, PCDHA5, PCYT1B, PDE12, PDIA2,
PDX1, PHF21A, PID1, PITPNM3, PLA2R1, PLCH2, PMCHL1, PMS2P4, PNLIPRP1, PNLIPRP2, POFUT2, POLH, POU3F4, PPP1R12A, PPP1R3A, PRKN, PRO2012, PRO2964, PRR14L, PYCR3, RAB3GAP2, RAD52, RAPGEF2, RBM12, RBM48,
REPS1, RER1, RFX1, RFX3, RIT2, RPL10A, RPL13, RPL21, RPL23A, RPL23AP32, RPL7A, RPLP1, RPS10, RPS13, RPS14, RPS18, RPS23, RPS28, RPS29, RPS2P45, RPS3A, RPS4X, RSPH14, RXFP3, SCAI,
SCN2B, SCN9A, SDK2, SEC24D, SIK2, SLC12A4, SLC25A30, SLC26A10P, SLC2A4, SLC5A7, SNRNP35, SPATA1, SSH3, SSTR4, STX2, STXBP5L, SUGP1, SYT12, TACR1, TAOK2, TAPT1, TAS2R9, TBX6, TCF25, TCP10L,
TEX15, THAP3, TMCO6, TMEM8B, TNNI3K, TNR, TOB2, TPT1, TRAPPC11, TRAPPC6A, TRMT44, TRMT9B, TRPC2, TRPM1, TSNAXIP1, TTBK2, TTC12, TTC21B, TUBD1, TXLNG, ULBP1, VPS50, VPS53, WDHD1, WNT2B,
WSCD2, YIPF2, ZBTB48, ZER1, ZFHX4, ZFP2, ZIC4, ZKSCAN5, ZNF132, ZNF133, ZNF160, ZNF214, ZNF224, ZNF235, ZNF287, ZNF3, ZNF335, ZNF549, ZNF550, ZNF576, ZNF695, ZNF7, ZNF749, ZNF839, ZNHIT2

Down-regulated or lower (300):
ABCF2, ABT1, ACVR2B, ADAM20, ADAMTSL2, ADCK2, ADGRL1, ADRA1A, ALLC, AMN, AOC4P, APEX1, ARHGAP1, ARHGAP12, ARHGEF10L, ARMC7, ARR3, ASF1B, ASIC4, ATAT1, ATR, AVPR1B, BAP1, BCL7C, BCL9,
BFSP1, BMP8B, BPESC1, BRD7P3, BRPF1, BTF3, BUB1, BYSL, C22orf46P, CACFD1, CCDC70, CD58, CDKN2A-AS1, CEMP1, CERS2, CHAF1A, CHCHD3, CHTOP, CIB2, CIZ1, CLN3, CNGB3, COMMD4, COPS7B, COX10,
CREBBP, CSNK2B, CXCL12, CXCR3, CYREN, DAZAP2, DBH, DDX28, DDX39A, DNAJB12, DNAJC8, DUSP3, DYRK1B, E2F1, EDA, EDN2, EFCAB11, EHMT1, EIF2AK2, EIF4E, EIF5A2, ELK4, ETFB, ETNK2, EXD3,
EXOC6B, EXOSC9, FASTKD4, FAT1, FCN2, FN1, FNTB, FOXE3, FOXRED2, FRAS1, FRMD8, GDAP2, GLE1, GLRA1, GNAI3, GNAT3, GPR31, GRM8, GRN, GYPE, HABP4, HDAC11, HERC4, HIP1R, HLA-DOA,
HLCS, HNRNPA2B1, HNRNPD, HNRNPH1, HOXC11, HOXD9, HPS1, HSD17B10, HTR1A, HUS1, IGF1R, IGHG1, IKBKE, IL19, INTS14, INTS15, IRS4, ITFG1, ITGA9, JMJD6, JPH2, JPT2, KCNC4, KCTD2, KIF1C,
KIF20B, KLHL25, KLHL36, KRT84, KSR1, LAMP2, LCAT, LIG3, LOC80054, LRRC41, LRRN2, MADD, MAP1B, MAP2K4, MAPK1IP1L, MBD3, MCPH1, MDC1, MDFI, MED9, MET, METTL13, MGC4859, MIA2, MIIP,
MIR600HG, MLL4, MRPL13, MRPS18A, MTHFD1, MVB12B, MYC, NAGLU, NDUFA9, NEK3, NENF, NIN, NOL8, NPPA, NUP188, NUP205, OAZ3, OGDHL, OR3A2, OSM, PACS2, PAQR4, PCBD1, PCSK7, PHF2,
PHF20, PIGC, PIK3C3, PIWIL1, PKD2L1, PKP3, PLIN2, PLOD3, POLDIP2, POLG, PPEF1, PPIF, PPIL2, PPP1R11, PRKAG2, PRKCA, PRPF4, PRRC2B, PRRX2, PRSS22, PSEN2, PSG11, PSMB5, PSMD1, PXN,
RAB3IL1, RAD51D, RAD54L2, RANGAP1, RASSF8, RBMX, RBMX2, REXO4, RFXAP, RGS9, RHEB, RNPS1, RORB, RPL9, RPP30, RRP1B, RXRG, SCIN, SCMH1, SFI1, SGF29, SGK2, SH2D3A, SH3BGRL3, SHBG,
SHH, SLC38A2, SLC4A2, SLC5A2, SLC6A2, SLC8B1, SMAD6, SMAD9, SMAGP, SMARCC2, SMARCD1, SMO, SMYD5, SNX4, SOX14, SRCAP, SRRT, SSBP1, SSTR5, STAG1, STK38, SYDE1, TATDN2, TBC1D13, TBC1D29P,
TBCD, TBL1Y, TBX4, TCF3, TCHH, TERF1, TIMP1, TLX2, TMCO1, TMEM209, TMEM248, TNFRSF4, TNFSF12, TNK1, TPSG1, TRIB1, TRIM46, TSC22D2, TTI2, TUBA1A, TUBA4B, UBE2D4, UMPS, UNC5B, USF2,
USP2, USP22, VARS1, VAX2, VILL, VSTM4, WDR4, WDR77, WNT8B, YWHAH-AS1, ZBED2, ZBTB7C, ZNF157, ZNF174, ZNF202, ZNF276, ZNF33B, ZNF35, ZNF408, ZNF460, ZNF484, ZNF512B, ZNF592, ZNF613, ZNF74
